Organism: Homo sapiens
Source: CM4AI KOLF21J CRISPRi Gene Perturbation Atlas, Harmonizome

Up-regulated genes (212):
ZNF99, FBXO40, FAM167A, GGTA1, MYO1G, NR0B1, NPIPB7, VMO1, CSTF2T, TMPRSS7, GOLGA6B, IRX5, HNF1A, ISG15, CSGALNACT1, DPEP1, LY6G6D, IL6R, DENND5A, TTYH2, MALSU1, OR6F1, PTH1R, PRPH2, CFAP157,
GPX5, GABRQ, ANKK1, TMEM158, TEX12, PF4V1, GCSAM, OR2F1, GRP, PRAP1, FGFR3, NPIPB9, SERPINA11, PTRH1, UMODL1, OTOR, CACNA2D1, CHORDC1, EPHA10, CCDC87, RAB18, IL1R1, FOLR2, PTPN7, IL11,
OR5BS1, TMEM275, ETV7, HMGCS2, GOLGA6D, TMEM223, CFAP144, ZNF705A, MUCL3, TSHZ1, MAL, NR2C2, SMPX, RPP30, ADAM20, DMP1, CYP27B1, CAPN8, LINGO1, OR52E5, PRDM12, ICAM5, SLC35G2, CMTM2, BCL2L15,
SLX1A, TUBA3D, RAC2, COA5, EPRS1, PCDHGA3, MS4A13, LGALS4, SPACDR, HRH1, AAAS, BMX, PON1, LGSN, MATCAP2, TMC8, ERLN, CFAP52, NANOS3, CYP2E1, CLPX, TLR6, COL7A1, GPALPP1, TUBB8,
HHATL, NR0B2, COL15A1, TPM4, SMIM23, LRIT3, NDUFA10, SAMD15, TNS4, AGT, MROH2A, KLHL28, SH2D4A, ANKRD62, RAB41, SLC25A18, GBP3, CAPN9, TMPRSS4, IQCF1, SPMIP11, ZNF653, SYNE3, TXLNB, MR1,
ADAM21, CAGE1, DGCR6, TMPRSS11D, BTF3, CARD16, KCNJ15, TUBGCP6, KLF1, VCPIP1, TEKTIP1, KCNC2, TBX10, CSTF3, FMR1NB, FMO2, SPACA9, KCNMB3, LOC124906010, FAM237B, CIROZ, LRRC37A3, PGC, GATA4, CSH1,
HGF, ASGR2, WNT5B, PLB1, NPIPB4, PRCP, FMO1, NLRP11, GRAMD2A, DCAF4L1, STX4, PAQR4, OPRL1, IRX4, ABRA, OR51I2, MPZ, TMEM121, PPP1R14D, KLHL41, KCNN4, NDST4, DDX42, CFAP206, RTL5,
RGPD3, DNASE2B, ARL16, RNF225, ANXA13, UCMA, ENTPD8, GAS2L2, ANKRD55, PCDHB2, GRIA2, MYADML2, DBH, IGFL4, GUCY1A1, UBE2QL1, HLA-DOB, UCP1, FUT6, BNC1, LRRN4CL, CTXN2, TNFSF13B, PENK, COL4A1,
RTN4RL1, CLEC19A, LIPK, POTEI, CRISP1, MYH1, SKOR2, TBC1D26, ASB15, MSANTD1, PLET1, NXPE1

Silenced gene: ZNF772
